Set: Mouse Spiny Projection Neurons-Enriched Genes PMID30811995
Species: Mus musculus
Database: Enrichr library HDSigDB Mouse 2021
Study: PMID:30811995
Set type: gene signatures collected for Huntington's disease research
Resource: https://www.hdinhd.org/

Genes (822):
Abat, Abce1, Acat1, Acbd6, Ackr2, Actn2, Actr3b, Actr6, Acy1, Adamts3, Adck1, Adgrf5, Adgrl4, Adora2b, Aff4, Aimp1, Akap5, Akap9, Alad, Alas1, Alcam, Aldoa, Ankrd34b, Ankrd37, Ankrd46,
Ankrd49, Ankrd63, Ano3, Ap1ar, Ap1s2, Ap4s1, Apex1, Arf1, Arf4, Arfrp1, Arg2, Arhgap18, Arhgap20, Arhgap6, Arhgef15, Arhgef3, Arhgef9, Arpc1a, Arpc2, Arpc5, Arpc5l, Arpp19, Arpp21, Ash1l, Asns,
Asph, Atg12, Atl1, Atp6ap1l, Atp6v1d, Aurka, Axin1, Azi2, Baiap2, Banf1, Bbs12, Bbs2, Bcl11b, Bcl6, Bcl7b, Becn1, Bex1, Bex3, Bex6, Bgn, Birc2, Bloc1s6, Brcc3, Bzw2, C2cd2l,
Cacna1c, Cacna2d3, Cacng4, Cacybp, Calb1, Calm2, Caly, Camk1g, Camk2b, Camk4, Camkv, Cap1, Cap2, Carhsp1, Casd1, Cbx4, Ccar1, Ccdc42, Ccdc6, Ccm2, Ccnh, Cct2, Cct3, Cct4, Cd4,
Cd47, Cd93, Cdc42ep3, Cdh5, Cdh8, Cdk2ap2, Cdo1, Celf1, Cenpo, Cep126, Cep19, Cfap20, Cfap298, Cfap54, Cfap97, Chchd1, Chchd10, Chchd5, Chn1, Chodl, Chordc1, Chst15, Cinp, Cited2, Cldn12,
Cldn23, Clip4, Clta, Clvs1, Cmc1, Cnbp, Cnksr2, Cnot6, Cnot7, Cnst, Cntnap3, Coa6, Coch, Cog6, Cops3, Coq10b, Coro7, Cox5a, Cpne5, Cpne8, Crabp2, Cracdl, Crip2, Crls1, Cry1,
Cstb, Cstf2t, Ctxn1, Cuedc2, Cx3cl1, Cx3cr1, Cxcl12, Cxxc4, Cyb5a, Cyp46a1, Cyria, Cyrib, Dab1, Dach1, Dcaf13, Dcbld1, Dclk3, Dctn3, Dctn6, Dcun1d5, Ddn, Ddx50, Ddx54, Dennd10, Dgat2,
Dgkb, Dlx5, Dnah6, Dnaja1, Dnaja3, Dnajb4, Dnajc2, Dnal4, Dpf1, Dpy19l3, Drd1, Drd2, Drg1, Dsp, Dtnbp1, Dus2, Dusp14, Dusp6, Dut, Dynlt2b, Ebf1, Edn3, Egr1, Egr2, Ehbp1l1,
Eif2s1, Eif4e3, Elmo1, Elmod1, Emc4, Eng, Enoph1, Ensa, Epyc, Ercc1, Erich3, Erlin1, Ets2, Etv5, Exoc3, Fam110b, Fam171a1, Fam241a, Fancb, Fanci, Fbll1, Fbxo11, Fbxo42, Fem1c, Fgf11,
Fgf14, Fhit, Fig4, Fkbp1a, Fkbp3, Fkbp5, Flrt3, Flt1, Flywch2, Fn1, Fndc1, Fndc3b, Fndc9, Fosb, Fosl2, Foxg1, Foxk2, Foxo1, Foxp1, Foxp2, Frmd6, G3bp2, Gabarapl1, Gabra4, Gabrb3,
Gabrg3, Gad1, Gad2, Galnt13, Gap43, Gart, Gask1b, Gcc2, Gcnt2, Gdap1, Ghitm, Gid8, Glrx3, Gmnn, Gnal, Gnl3, Got1, Gpatch11, Gpbp1, Gpr12, Gpr3, Gpr6, Gpr63, Gpr75, Gpr83,
Gpr88, Gprin3, Gpx1, Grb7, Grik2, Grm4, Grpel1, Gtf2e2, Gucy1a1, Gucy1b1, Gzf1, Hagh, Hat1, Hbegf, Hdac2, Hddc2, Hddc3, Hebp1, Hipk3, Hmgn1, Hnrnpa0, Homer1, Hpca, Hras, Hrh3,
Hs6st2, Hsd17b10, Hsp90ab1, Hspa4l, Hspa5, Hsph1, Htr1b, Htr2c, Ide, Idh3a, Ido1, Ift22, Igf2, Il13ra1, Ilf2, Imp4, Ing2, Inka2, Inpp5f, Ip6k2, Irak1bp1, Isl1, Isyna1, Itfg1, Itgb1bp1,
Itgbl1, Itm2a, Itpa, Itpka, Jade1, Jcad, Josd1, Kazn, Kbtbd7, Kcna4, Kcna5, Kcnab1, Kcnd2, Kcnip2, Kcnip4, Kcnj2, Kcnk2, Kcnq5, Kcns2, Kctd1, Kctd8, Kdm3a, Kdm7a, Khdc4, Klf5,
Klhl13, Klhl15, Klhl2, Klhl8, Kpna1, Krt10, Lamb1, Lamc3, Lcmt1, Ldha, Leo1, Lin37, Lin7a, Lingo3, Lmo2, Lmo4, Lonrf2, Lpl, Lratd2, Lrrc42, Lrrc49, Lrrc9, Lrrn3, Lrrtm1, Lsm1,
Lsm2, Lyrm1, Lyrm2, Lztfl1, Lzts3, Macrod2, Maged1, Magee1, Magohb, Mak, Map2k1, Map3k13, Map9, Mapk1, Mapre2, Marchf4, Marchf5, Mark1, Mat2a, Mbnl1, Mbnl2, Mctp1, Mdh1, Mdh2, Med21,
Med27, Med4, Mef2a, Mettl23, Mhrt, Mid2, Mllt11, Mmd, Mme, Mphosph8, Mpp1, Mpp7, Mppe1, Mpped2, Mpv17l, Mpzl3, Mrpl10, Mrpl21, Mrpl27, Mrpl32, Mrpl39, Mrpl44, Mrps18c, Mrps2, Mrps33,
Mrps9, Mrtfa, Mrtfb, Mtpn, Mtrex, Mtx2, Mxra8, Myh7, Myl12b, Myl9, Myo3b, Myo5b, Myof, Mypop, Nalcn, Nanos1, Nap1l1, Nap1l3, Ncbp2, Ncdn, Ndel1, Ndfip1, Ndrg4, Ndufa11, Ndufaf4,
Ndufaf5, Ndufaf8, Ndufb4, Ndufs4, Necab1, Necab2, Necap1, Nedd4l, Nemf, Neto2, Nexn, Nifk, Nip7, Nipsnap1, Nmd3, Noct, Nol8, Nop10, Nop58, Npas2, Nr3c2, Nr4a1, Nr4a3, Nrgn, Nrsn2,
Nsg1, Nsg2, Nup50, Nup88, Nyap2, Obscn, Ocln, Ola1, Onecut2, Orai2, Osbpl8, Ostc, P2ry1, Pak1ip1, Pak3, Pbx3, Pcdh17, Pcdhb15, Pcdhb3, Pcp4l1, Pdcd6, Pde10a, Pde1b, Pde1c, Pde4b,
Pde7b, Pdia3, Pdp1, Pds5b, Pdyn, Pdzd2, Pdzd8, Peg3, Peli1, Penk, Per1, Per2, Pfdn1, Pgam2, Phex, Phlda1, Pif1, Pim2, Pip4p2, Pja1, Pja2, Pknox2, Pkp2, Plaat1, Plcb1,
Plcxd1, Plekha5, Plk2, Plpp1, Plpp6, Plppr4, Plrg1, Pltp, Pmepa1, Pofut2, Polr1h, Pomp, Pou3f1, Pou3f4, Ppie, Ppp1cb, Ppp1r1b, Ppp1r2, Ppp1r7, Ppp1r9a, Ppp2ca, Ppp2r1a, Ppp2r2a, Ppp3ca, Ppp3cb,
Ppp3r1, Ppp4r4, Pptc7, Prdx3, Prep, Prkacb, Prkar1a, Prkar2b, Prkch, Prom1, Prpf38a, Prps1, Prss56, Psip1, Psma4, Psma6, Psmb4, Psmc2, Psmc3ip, Psmc6, Psmd10, Psmd13, Psmd14, Psmd6, Psmg2,
Ptcd2, Ptchd1, Ptk2b, Ptpn5, Ptprb, Pura, Pwwp3b, Rab11fip1, Rab24, Rab2a, Rab3c, Rab3ip, Rab40b, Rad9b, Rala, Ranbp2, Rarb, Rasd2, Rasgrp1, Rbbp7, Rbfox1, Rbm17, Rbm24, Rbm43, Rbp4,
Rc3h2, Rcl1, Rcn1, Reln, Rem2, Reps2, Rerg, Rfesd, Rfx3, Rgs14, Rgs2, Rgs4, Rgs5, Rgs8, Rheb, Ric8b, Rin1, Rit2, Rnd2, Rnd3, Rnf150, Rnf168, Rnpep, Rock2, Rpa3,
Rpl31, Rpp25l, Rprd2, Rprml, Rps6ka3, Rps6ka6, Rragd, Rrp1, Rrs1, Rsl1d1, Rspo1, Rtl6, Rtl8a, Rundc3b, Runx1t1, Ruvbl2, Rxrg, S100pbp, Sacs, Samtor, Sar1a, Scg2, Scg5, Scn3a, Scn3b,
Sdhaf4, Sec14l1, Sec24d, Sema3f, Senp2, Serpina9, Sertad4, Sez6, Sf3a1, Sf3b4, Sfxn1, Sfxn4, Sgip1, Sh3bgrl3, Sh3rf2, Shb, Shisa2, Shisa9, Shoc2, Six3, Slc12a5, Slc25a11, Slc25a14, Slc38a5, Slc4a11,
Slit3, Slitrk3, Slitrk4, Slitrk6, Slk, Slmap, Smad3, Smarcd1, Smarcd3, Smndc1, Smu1, Smug1, Snca, Snrnp48, Snrpd1, Snx25, Socs5, Sorcs1, Sowaha, Sox18, Spata13, Spata2l, Spats2l, Spock3, Spred1,
Sptb, Srgap1, Srgn, Srm, Srp19, Srxn1, Ssb, Ssna1, Sstr5, St8sia3, Stau2, Stk26, Stk32a, Stra6, Strap, Strip2, Sumo1, Sumo3, Sv2c, Swi5, Sycp1, Syn2, Syndig1, Syndig1l, Syt4,
Syt6, Syt9, Tab3, Tac1, Tbc1d8, Tbpl1, Tcaf1, Tceal3, Tcf7, Tcp1, Tdrp, Tefm, Tenm2, Tesc, Tex10, Tgs1, Th, Thsd7a, Thumpd1, Thyn1, Tiam1, Tiam2, Timcc, Timm8b, Tinagl1,
Tle4, Tln2, Tlnrd1, Tmc8, Tmem107, Tmem158, Tmem179, Tmem185a, Tmem200b, Tmem64, Tmem68, Tmem91, Togaram1, Top1, Tpgs1, Tpr, Trappc13, Triap1, Trib2, Triqk, Trmt10a, Tsc22d1, Tsnax, Tspyl5, Tstd3,
Tug1, Tusc3, Uba5, Ube2b, Ubtf, Ubxn6, Umad1, Umps, Uqcrb, Urb2, Usp29, Usp3, Usp45, Ust, Utp3, Uty, Vdr, Vgf, Vps45, Vtn, Vwa7, Wac, Wasf1, Wasl, Wdr17,
Wdr24, Wdr33, Wdr75, Wdr77, Wnt16, Wnt2, Xbp1, Ypel2, Ywhab, Ywhaz, Zbtb11, Zbtb38, Zc3h12c, Zc3h15, Zcchc12, Zcchc14, Zdbf2, Zdhhc13, Zfand5, Zhx1, Zik1, Zswim6
